Organism: Mus musculus
Source: Enrichr library SysMyo Muscle Gene Sets
Set type: genes differentially expressed in disease samples or models against controls
Resource: http://sys-myo.rhcloud.com/

Down-regulated or lower (65):
- Acot2 (acyl-CoA thioesterase 2)
- Acsl3 (acyl-CoA synthetase long-chain family member 3)
- Actr3b (ARP3 actin-related protein 3B)
- Adig (adipogenin)
- Aldh1a1 (aldehyde dehydrogenase family 1, subfamily A1)
- Anxa7 (annexin A7)
- Asb2 (ankyrin repeat and SOCS box-containing 2)
- Asb5 (ankyrin repeat and SOCs box-containing 5)
- Bdh1 (3-hydroxybutyrate dehydrogenase, type 1)
- C3 (complement component 3)
- Casp12 (caspase 12)
- Cbr2 (carbonyl reductase 2)
- Cd24a (CD24a antigen)
- Cdk19 (cyclin dependent kinase 19)
- Cnksr1 (connector enhancer of kinase suppressor of Ras 1)
- Cpeb1 (cytoplasmic polyadenylation element binding protein 1)
- Crip3 (cysteine-rich protein 3)
- Cyp27a1 (cytochrome P450, family 27, subfamily a, polypeptide 1)
- Dstn (destrin)
- Golm1 (golgi membrane protein 1)
- Hpgd (hydroxyprostaglandin dehydrogenase 15 (NAD))
- Inmt (indolethylamine N-methyltransferase)
- Irx3 (Iroquois related homeobox 3)
- Itpr1 (inositol 1,4,5-trisphosphate receptor 1)
- Kcng4 (potassium voltage-gated channel, subfamily G, member 4)
- Kif3c (kinesin family member 3C)
- Lpin1 (lipin 1)
- Lrfn3 (leucine rich repeat and fibronectin type III domain containing 3)
- Mgst1 (microsomal glutathione S-transferase 1)
- Mgst3 (microsomal glutathione S-transferase 3)
- Mss51 (MSS51 mitochondrial translational activator)
- Mt1 (metallothionein 1)
- Nampt (nicotinamide phosphoribosyltransferase)
- Neto2 (neuropilin (NRP) and tolloid (TLL)-like 2)
- Nmrk2 (nicotinamide riboside kinase 2)
- Odc1 (ornithine decarboxylase, structural 1)
- Pcx (pyruvate carboxylase)
- Pdk4 (pyruvate dehydrogenase kinase, isoenzyme 4)
- Phlda3 (pleckstrin homology like domain, family A, member 3)
- Pla2g7 (phospholipase A2, group VII (platelet-activating factor acetylhydrolase, plasma))
- Plin3 (perilipin 3)
- Ppp1r3c (protein phosphatase 1, regulatory subunit 3C)
- Procr (protein C receptor, endothelial)
- Psmd8 (proteasome (prosome, macropain) 26S subunit, non-ATPase, 8)
- Rab12 (RAB12, member RAS oncogene family)
- Rabgef1 (RAB guanine nucleotide exchange factor (GEF) 1)
- Rasd2 (RASD family, member 2)
- Rcan2 (regulator of calcineurin 2)
- Rilpl1 (Rab interacting lysosomal protein-like 1)
- Serinc3 (serine incorporator 3)
- Serpinb6a (serine (or cysteine) peptidase inhibitor, clade B, member 6a)
- Slc30a2 (solute carrier family 30 (zinc transporter), member 2)
- Slc38a4 (solute carrier family 38, member 4)
- Slc40a1 (solute carrier family 40 (iron-regulated transporter), member 1)
- Smox (spermine oxidase)
- Smtnl2 (smoothelin-like 2)
- Xdh (xanthine dehydrogenase)
- Sorl1 (sortilin-related receptor, LDLR class A repeats-containing)
- Spns2 (SPNS lysolipid transporter 2, sphingosine-1-phosphate)
- St3gal5 (ST3 beta-galactoside alpha-2,3-sialyltransferase 5)
- Stab2 (stabilin 2)
- Timp4 (tissue inhibitor of metalloproteinase 4)
- Ttll7 (tubulin tyrosine ligase-like family, member 7)
- Vldlr (very low density lipoprotein receptor)
- Wls (wntless WNT ligand secretion mediator)

Set: MGS970 Murine age9wk gastroc DBD ARKO KO v WT E-MTAB-597
Study: E-MTAB-597
